Organism: Homo sapiens
Source: Harmonizome dataset Tahoe Therapeutics Tahoe 100M Perturbation Atlas
Set type: drug perturbation
Association: gene-drug perturbation associations by differential expression of gene following drug perturbation
Measurement: gene expression by RNA-seq

Increased expression (100):
- ABCA1 (ATP binding cassette subfamily A member 1)
- NAMPT (nicotinamide phosphoribosyltransferase)
- RB1CC1 (RB1 inducible coiled-coil 1)
- ELL2 (elongation factor for RNA polymerase II 2)
- AKAP12 (A-kinase anchoring protein 12)
- HIF1A (hypoxia inducible factor 1 subunit alpha)
- FNIP1 (folliculin interacting protein 1)
- TENT5A (terminal nucleotidyltransferase 5A)
- ARRDC3 (arrestin domain containing 3)
- JMJD1C (jumonji domain containing 1C)
- IGFN1 (immunoglobulin like and fibronectin type III domain containing 1)
- IL1RAP (interleukin 1 receptor accessory protein)
- GBE1 (1,4-alpha-glucan branching enzyme 1)
- DSCAM (DS cell adhesion molecule)
- HIVEP2 (HIVEP zinc finger 2)
- SOD2 (superoxide dismutase 2)
- PHLDB2 (pleckstrin homology like domain family B member 2)
- PPARD (peroxisome proliferator activated receptor delta)
- P4HA1 (prolyl 4-hydroxylase subunit alpha 1)
- NRIP1 (nuclear receptor interacting protein 1)
- SDC4 (syndecan 4)
- MKI67 (marker of proliferation Ki-67)
- OGA (O-GlcNAcase)
- CDK19 (cyclin dependent kinase 19)
- ESYT2 (extended synaptotagmin 2)
- CENPF (centromere protein F)
- GOLGA4 (golgin A4)
- NPEPPS (aminopeptidase puromycin sensitive)
- MXI1 (MAX interactor 1, dimerization protein)
- PLOD2 (procollagen-lysine,2-oxoglutarate 5-dioxygenase 2)
- UGCG (UDP-glucose ceramide glucosyltransferase)
- VMP1 (vacuole membrane protein 1)
- BRWD3 (bromodomain and WD repeat domain containing 3)
- UBE2H (ubiquitin conjugating enzyme E2 H)
- TOP2A (DNA topoisomerase II alpha)
- SCD (stearoyl-CoA desaturase)
- STC1 (stanniocalcin 1)
- NGLY1 (N-glycanase 1)
- ANLN (anillin, actin binding protein)
- LOXL2 (lysyl oxidase like 2)
- POLR2A (RNA polymerase II subunit A)
- SERPINB1 (serpin family B member 1)
- ANKHD1 (ankyrin repeat and KH domain containing 1)
- DUSP5 (dual specificity phosphatase 5)
- RTN4 (reticulon 4)
- NAV2 (neuron navigator 2)
- USP47 (ubiquitin specific peptidase 47)
- DIAPH3 (diaphanous related formin 3)
- CDCP1 (CUB domain containing protein 1)
- ZNF654 (zinc finger protein 654)
- MBNL2 (muscleblind like splicing regulator 2)
- CD55 (CD55 molecule (Cromer blood group))
- NKTR (natural killer cell triggering receptor)
- FAM3C (FAM3 metabolism regulating signaling molecule C)
- PRKRIP1 (PRKR interacting protein 1)
- SNX3 (sorting nexin 3)
- SMC5 (structural maintenance of chromosomes 5)
- TM4SF1 (transmembrane 4 L six family member 1)
- FHIP1A (FHF complex subunit HOOK interacting protein 1A)
- USP9X (ubiquitin specific peptidase 9 X-linked)
- KIF4A (kinesin family member 4A)
- MIS18BP1 (MIS18 binding protein 1)
- FLNB (filamin B)
- UMAD1 (UBAP1-MVB12-associated (UMA) domain containing 1)
- STAT3 (signal transducer and activator of transcription 3)
- HERC4 (HECT and RLD domain containing E3 ubiquitin protein ligase 4)
- ARFGEF3 (ARFGEF family member 3)
- ZBTB38 (zinc finger and BTB domain containing 38)
- CEP95 (centrosomal protein 95)
- DOCK5 (dedicator of cytokinesis 5)
- ETS1 (ETS proto-oncogene 1, transcription factor)
- KIF18A (kinesin family member 18A)
- RSF1 (remodeling and spacing factor 1)
- PIK3C2A (phosphatidylinositol-4-phosphate 3-kinase catalytic subunit type 2 alpha)
- FNDC3B (fibronectin type III domain containing 3B)
- SMC4 (structural maintenance of chromosomes 4)
- ADM (adrenomedullin)
- UBA6 (ubiquitin like modifier activating enzyme 6)
- AMN1 (antagonist of mitotic exit network 1 homolog)
- YTHDC1 (YTH N6-methyladenosine RNA binding protein C1)
- B4GALT5 (beta-1,4-galactosyltransferase 5)
- CDC27 (cell division cycle 27)
- MAPK14 (mitogen-activated protein kinase 14)
- KDM2A (lysine demethylase 2A)
- AP3B1 (adaptor related protein complex 3 subunit beta 1)
- CDKN2A (cyclin dependent kinase inhibitor 2A)
- SMAD3 (SMAD family member 3)
- TAF15 (TATA-box binding protein associated factor 15)
- CBFA2T2 (CBFA2/RUNX1 partner transcriptional co-repressor 2)
- GPRC5A (G protein-coupled receptor class C group 5 member A)
- TMEM41B (transmembrane protein 41B)
- ATP2B1 (ATPase plasma membrane Ca2+ transporting 1)
- PAG1 (phosphoprotein membrane anchor with glycosphingolipid microdomains 1)
- TPX2 (TPX2 microtubule nucleation factor)
- AKAP9 (A-kinase anchoring protein 9)
- FOXO3 (forkhead box O3)
- RAPGEF6 (Rap guanine nucleotide exchange factor 6)
- DENND4C (DENN domain containing 4C)
- HDAC8 (histone deacetylase 8)
- CACUL1 (CDK2 associated cullin domain 1)

Decreased expression (100):
VIM, IQCJ-SCHIP1, FRMD4A, GLIS3, MARCKS, HMGA2, COL6A3, IGFBP3, CDH13, HLA-B, RPS6, TMSB10, FTL, IER3, SPARC, BICC1, DST, EXT1, TPT1, QKI, VCAN, IMMP2L, RPS12, AGAP1, TPM1,
NAV1, PAPPA, RPS3, TMEM132D, PLIN2, RPS8, RPL37A, ADAM12, RPL23, DIAPH2, RNF213, GAPDH, NAP1L1, FN1, NHS, GRIN2A, HLA-A, SFRP1, COL5A1, TGFBI, ACTG1, PTPRK, SLC35F3, CALR, PDE10A,
FBXL7, ASPH, RRBP1, SOX5, B2M, IFIT2, ENO1, RPLP2, CTSD, HSP90AA1, MAGI2, THBS1, RPL26, FLNA, SERPINE1, SLC38A1, GNAS, C3, HSPA5, ZMYND8, TPM4, RPL35A, HMGA1, CD44, ITGA3,
EGFR, ARID1B, LDHA, BNC2, POTEF, SAMD3, RPLP1, RPS4X, PRKCA, FTH1, ZMIZ1, COL6A2, EDIL3, UBE2E2, AHNAK, RACK1, RPL5, SYNJ2, SLC8A1, RAD51B, ZFAND3, PTMA, HNRNPA2B1, FRMPD4, RPL32

Gene set: Bexarotene_SNU-423
Bexarotene perturbation in SNU-423 cell line (Tahoe Therapeutics)
